# LJP008 PC3 24H-entinostat-0.37

Organism: Homo sapiens
Source: Enrichr library LINCS L1000 Chem Pert
Set type: genes differentially expressed after treatment with a drug or compound
Resource: https://clue.io/

Up-regulated or higher (114):
- MMP1 (matrix metallopeptidase 1)
- IER3 (immediate early response 3)
- CXCL8 (C-X-C motif chemokine ligand 8)
- JAG1 (jagged canonical Notch ligand 1)
- FZD5 (frizzled class receptor 5)
- ITM2C (integral membrane protein 2C)
- RAC2 (Rac family small GTPase 2)
- CCL20 (C-C motif chemokine ligand 20)
- EFNB2 (ephrin B2)
- STK17A (serine/threonine kinase 17a)
- TMEM131L (transmembrane 131 like)
- DUSP10 (dual specificity phosphatase 10)
- VLDLR (very low density lipoprotein receptor)
- MAPKAPK5 (MAPK activated protein kinase 5)
- CCN2 (cellular communication network factor 2)
- TGFA (transforming growth factor alpha)
- IFI6 (interferon alpha inducible protein 6)
- RETREG1 (reticulophagy regulator 1)
- ANXA3 (annexin A3)
- RBP1 (retinol binding protein 1)
- DYNLT3 (dynein light chain Tctex-type 3)
- PNMA2 (PNMA family member 2)
- MACF1 (microtubule actin crosslinking factor 1)
- HEBP1 (heme binding protein 1)
- PXDN (peroxidasin)
- SERPING1 (serpin family G member 1)
- CHRDL1 (chordin like 1)
- CXADR (CXADR cell adhesion molecule)
- CD55 (CD55 molecule (Cromer blood group))
- STXBP1 (syntaxin binding protein 1)
- ENO2 (enolase 2)
- KLF10 (KLF transcription factor 10)
- SCG5 (secretogranin V)
- IL6 (interleukin 6)
- ADH1B (alcohol dehydrogenase 1B (class I), beta polypeptide)
- PCK1 (phosphoenolpyruvate carboxykinase 1)
- KRT6B (keratin 6B)
- CDKN1A (cyclin dependent kinase inhibitor 1A)
- ANGPTL4 (angiopoietin like 4)
- NDRG1 (N-myc downstream regulated 1)
- KLF4 (KLF transcription factor 4)
- IGFBP6 (insulin like growth factor binding protein 6)
- PALLD (palladin, cytoskeletal associated protein)
- SERPINE1 (serpin family E member 1)
- TNC (tenascin C)
- MCAM (melanoma cell adhesion molecule)
- GLIPR1 (GLI pathogenesis related 1)
- EMP1 (epithelial membrane protein 1)
- SPARC (secreted protein acidic and cysteine rich)
- CHAC1 (ChaC glutathione specific gamma-glutamylcyclotransferase 1)
- HSPB8 (heat shock protein family B (small) member 8)
- SRPX (sushi repeat containing protein X-linked)
- MMP12 (matrix metallopeptidase 12)
- BLVRA (biliverdin reductase A)
- WNT5A (Wnt family member 5A)
- PI3 (peptidase inhibitor 3)
- IL13RA2 (interleukin 13 receptor subunit alpha 2)
- CCN1 (cellular communication network factor 1)
- DUSP6 (dual specificity phosphatase 6)
- S100A12 (S100 calcium binding protein A12)
- GEM (GTP binding protein overexpressed in skeletal muscle)
- STC1 (stanniocalcin 1)
- WDTC1 (WD and tetratricopeptide repeats 1)
- S100A10 (S100 calcium binding protein A10)
- HMOX1 (heme oxygenase 1)
- BASP1 (brain abundant membrane attached signal protein 1)
- CXCL1 (C-X-C motif chemokine ligand 1)
- SDC2 (syndecan 2)
- MMP3 (matrix metallopeptidase 3)
- TUBA1A (tubulin alpha 1a)
- LGMN (legumain)
- ARHGAP29 (Rho GTPase activating protein 29)
- BST2 (bone marrow stromal cell antigen 2)
- AOX1 (aldehyde oxidase 1)
- ITGA5 (integrin subunit alpha 5)
- IGFBP7 (insulin like growth factor binding protein 7)
- AKR1B1 (aldo-keto reductase family 1 member B)
- BAG3 (BAG cochaperone 3)
- IL1A (interleukin 1 alpha)
- GHR (growth hormone receptor)
- NDN (necdin, MAGE family member)
- ACKR3 (atypical chemokine receptor 3)
- FGF13 (fibroblast growth factor 13)
- TSPAN13 (tetraspanin 13)
- RRAD (RRAD, Ras related glycolysis inhibitor and calcium channel regulator)
- C2CD2 (C2 calcium dependent domain containing 2)
- CYFIP2 (cytoplasmic FMR1 interacting protein 2)
- ITGA6 (integrin subunit alpha 6)
- ACTN1 (actinin alpha 1)
- LAMC2 (laminin subunit gamma 2)
- G0S2 (G0/G1 switch 2)
- RBP4 (retinol binding protein 4)
- BCL2A1 (BCL2 related protein A1)
- THBS1 (thrombospondin 1)
- TMSB15A (thymosin beta 15A)
- CITED2 (Cbp/p300 interacting transactivator with ED-rich tail 2)
- ADAM10 (ADAM metallopeptidase domain 10)
- VNN1 (vanin 1)
- ADIRF (adipogenesis regulatory factor)
- GALNT6 (polypeptide N-acetylgalactosaminyltransferase 6)
- CCNG2 (cyclin G2)
- GNG11 (G protein subunit gamma 11)
- GREM1 (gremlin 1, DAN family BMP antagonist)
- RAB31 (RAB31, member RAS oncogene family)
- HES1 (hes family bHLH transcription factor 1)
- SLC2A3 (solute carrier family 2 member 3)
- IL1B (interleukin 1 beta)
- GPX3 (glutathione peroxidase 3)
- INHBA (inhibin subunit beta A)
- RPS6KA1 (ribosomal protein S6 kinase A1)
- SLC1A1 (solute carrier family 1 member 1)
- IL1RN (interleukin 1 receptor antagonist)
- S100A14 (S100 calcium binding protein A14)
- FHL1 (four and a half LIM domains 1)

Down-regulated or lower (56):
- ADI1 (acireductone dioxygenase 1)
- ALDH5A1 (aldehyde dehydrogenase 5 family member A1)
- CCL5 (C-C motif chemokine ligand 5)
- CILP (cartilage intermediate layer protein)
- COL1A1 (collagen type I alpha 1 chain)
- COL3A1 (collagen type III alpha 1 chain)
- COL5A2 (collagen type V alpha 2 chain)
- CP (ceruloplasmin)
- CPE (carboxypeptidase E)
- DKK1 (dickkopf Wnt signaling pathway inhibitor 1)
- ELOVL2 (ELOVL fatty acid elongase 2)
- FGFR2 (fibroblast growth factor receptor 2)
- FGG (fibrinogen gamma chain)
- FOXC1 (forkhead box C1)
- GABRP (gamma-aminobutyric acid type A receptor subunit pi)
- GATM (glycine amidinotransferase)
- GLUL (glutamate-ammonia ligase)
- GPM6A (glycoprotein M6A)
- GPX2 (glutathione peroxidase 2)
- HOXA10 (homeobox A10)
- HPGD (15-hydroxyprostaglandin dehydrogenase)
- ICAM3 (intercellular adhesion molecule 3)
- JADE2 (jade family PHD finger 2)
- KAT6B (lysine acetyltransferase 6B)
- KRT23 (keratin 23)
- LOC100505650
- LRRC15 (leucine rich repeat containing 15)
- LTF (lactotransferrin)
- LXN (latexin)
- MEIS2 (Meis homeobox 2)
- MUC16 (mucin 16, cell surface associated)
- NTS (neurotensin)
- PCLAF (PCNA clamp associated factor)
- PCNA (proliferating cell nuclear antigen)
- PDGFD (platelet derived growth factor D)
- PDLIM1 (PDZ and LIM domain 1)
- PIP (prolactin induced protein)
- PLAGL1 (PLAG1 like zinc finger 1)
- POSTN (periostin)
- PRPF4 (pre-mRNA splicing tri-snRNP complex factor PRPF4)
- RARRES1 (retinoic acid receptor responder 1)
- RFC2 (replication factor C subunit 2)
- RPS4Y1 (ribosomal protein S4 Y-linked 1)
- RRBP1 (ribosome binding protein 1)
- SCGB1D2 (secretoglobin family 1D member 2)
- SCGB2A1 (secretoglobin family 2A member 1)
- SLC26A2 (solute carrier family 26 member 2)
- SLC2A10 (solute carrier family 2 member 10)
- TCF4 (transcription factor 4)
- TTC3 (tetratricopeptide repeat domain 3)
- VGLL4 (vestigial like family member 4)
- VTCN1 (V-set domain containing T cell activation inhibitor 1)
- ZBTB38 (zinc finger and BTB domain containing 38)
- ZEB1 (zinc finger E-box binding homeobox 1)
- ZIC1 (Zic family zinc finger 1)
- ZNF91 (zinc finger protein 91)
